Organism: Homo sapiens
Source: Enrichr library LINCS L1000 Chem Pert
Set type: genes differentially expressed after treatment with a drug or compound
Resource: https://clue.io/

Up-regulated or higher (58):
- KRT31 (keratin 31)
- ITGB1BP1 (integrin subunit beta 1 binding protein 1)
- CEP76 (centrosomal protein 76)
- TM9SF1 (transmembrane 9 superfamily member 1)
- LY75 (lymphocyte antigen 75)
- C2CD5 (C2 calcium dependent domain containing 5)
- MLEC (malectin)
- AFF1 (ALF transcription elongation factor 1)
- ATF1 (activating transcription factor 1)
- IFT122 (intraflagellar transport 122)
- ZNRF4 (zinc and ring finger 4)
- SNCA (synuclein alpha)
- CYP2E1 (cytochrome P450 family 2 subfamily E member 1)
- CPD (carboxypeptidase D)
- CDHR1 (cadherin related family member 1)
- OR10J1 (olfactory receptor family 10 subfamily J member 1)
- PRNP (prion protein (Kanno blood group))
- TMEM258 (transmembrane protein 258)
- CBLL1 (Cbl proto-oncogene like 1)
- CDH3 (cadherin 3)
- GNG5 (G protein subunit gamma 5)
- NSDHL (NAD(P) dependent 3-beta-hydroxysteroid dehydrogenase NSDHL)
- PIGF (phosphatidylinositol glycan anchor biosynthesis class F)
- ZNHIT1 (zinc finger HIT-type containing 1)
- EXOSC4 (exosome component 4)
- NPM3 (nucleophosmin/nucleoplasmin 3)
- YME1L1 (YME1 like 1 ATPase)
- PAX4 (paired box 4)
- JMJD7 (jumonji domain containing 7)
- PTK2B (protein tyrosine kinase 2 beta)
- ERLIN1 (ER lipid raft associated 1)
- ADH5 (alcohol dehydrogenase 5 (class III), chi polypeptide)
- ATG5 (autophagy related 5)
- CHAC1 (ChaC glutathione specific gamma-glutamylcyclotransferase 1)
- DPYSL4 (dihydropyrimidinase like 4)
- GHR (growth hormone receptor)
- POLR1HASP (POLR1H antisense, pseudogene)
- TOX4 (TOX high mobility group box family member 4)
- ACBD3 (acyl-CoA binding domain containing 3)
- ATP6V0E1 (ATPase H+ transporting V0 subunit e1)
- TAPBPL (TAP binding protein like)
- CDC27 (cell division cycle 27)
- LOC100507619
- ZRSR2 (zinc finger CCCH-type, RNA binding motif and serine/arginine rich 2)
- IGHM (immunoglobulin heavy constant mu)
- PLCE1 (phospholipase C epsilon 1)
- ZNF107 (zinc finger protein 107)
- ZNF93 (zinc finger protein 93)
- GTPBP8 (GTP binding protein 8)
- MRM2 (mitochondrial rRNA methyltransferase 2)
- NAXD (NAD(P)HX dehydratase)
- ZPBP (zona pellucida binding protein)
- BTF3P11 (basic transcription factor 3 pseudogene 11)
- ITGA4 (integrin subunit alpha 4)
- CALY (calcyon neuron specific vesicular protein)
- DNM1L (dynamin 1L)
- CXCR1 (C-X-C motif chemokine receptor 1)
- TBC1D1 (TBC1 domain family member 1)

Down-regulated or lower (22):
ARL3 PIGB BABAM2 TIMM9 P4HA2 BHMT ARFRP1 CHST3 DSN1 HOXA11 COCH YJU2 CREM MTHFD2 DEPDC1 PCM1 BGN EPHB1 ATF7IP ARHGEF2 FEZ2 EIF2B3

Gene set: CPC006 A375 24H-pf 750-80.0
